# MCF7 PRACINOSTAT 10NM 24H

Organism: Homo sapiens
Source: Enrichr library Sciplex Drug Perturbation Signatures 2025
Set type: genes differentially expressed after treatment with a drug or compound
Resource: https://jaspar.elixir.no/

Up-regulated or higher (498):
AAGAB, ABCA12, ABLIM1, ACSF2, ACSS3, ACTG1, ACTN4, ADCY5, ADGRG1, ADGRG6, ADGRV1, AFF1, AGR2, AHNAK, AMBRA1, AMIGO2, ANK3, ANKFY1, ANTXR1, ANXA2, AP2S1, AP3B1, APBB2, AQP3, ARAP1,
AREG, AREL1, ARHGAP12, ARHGEF3, ARID5B, ARL15, ARMC9, ARMCX5-GPRASP2, ASAP3, ASS1, ATP1A4, ATP2A3, ATP2B4, ATP2C2, ATP5F1E, ATP6AP1, ATP6V0A1, ATP8A2, ATRNL1, ATXN1, ATXN7, AUTS2, B4GALT1, BABAM2, BACE2,
BASP1, BBS9, BBX, BCAS1, BCAS3, BCAS4, BCL11B, BFAR, BLVRB, BMERB1, BOLA1, BRAF, BRWD3, BST2, CA4, CALR, CAMTA1, CATSPERG, CBFA2T2, CBL, CCDC125, CCDC83, CCND3, CDC37, CDH15,
CDK18, CDYL, CELSR2, CERCAM, CERS6, CGN, CHPF, CHST11, CHST15, CLDN3, CLIC3, CLU, CNN2, CNNM4, COBLL1, COL4A5, COPA, CPNE4, CSRP1, CTNNA3, CTSA, CTSD, CUEDC1, CUTA, CYP24A1,
CYTH1, DAAM1, DAPK3, DBNDD1, DCAF5, DFFA, DHCR7, DHRS2, DIAPH2, DLGAP4, DNAAF5, DNMBP, DOP1B, DSCAM, DST, DYNC2H1, EDN1, EEF1A2, EEIG1, EEIG2, EFNA5, EGR1, EGR3, EIF4G3, ELF3,
ELOVL6, EMC3, EML2, EMP2, ENPP1, EPB41L1, EPB41L4B, EPB41L5, EPS15L1, ERBB4, ERRFI1, FAM222B, FBXL18, FGFR2, FGGY, FHIT, FLNA, FLOT1, FN1, FOS, FOXK2, FOXP1, FRAS1, FRMD4A, FRS2,
FXYD3, GAB2, GAN, GDPD1, GET1, GLRA3, GM2A, GNAI2, GNG7, GPAA1, GPBP1L1, GPHN, GPR160, GPRC5A, GRAMD1A, GREB1, GRHL2, GRTP1, GSE1, GTF2IRD1, H1-10, HACD3, HCFC1R1, HDAC8, HECTD4,
HERC4, HIF1A, HIP1, HIPK2, HIVEP2, HIVEP3, HLA-B, HMCN1, HNMT, HSH2D, IDS, IER3, IFI27, IFI6, IFITM3, IGF1R, IGFBP5, IGSF1, INSR, INVS, IP6K2, IQCN, IQSEC1, IRS1, ISG20,
ITGA3, ITPKC, JARID2, JAZF1, JPT1, JUP, KCND3, KCNK6, KCNMA1, KDM5B, KIAA0513, KIAA1217, KIF13B, KIF5C, KLF12, KMT2E, KRT19, KRT8, KRT80, KRT81, KYNU, L1CAM, LDAH, LGALS1, LGALS3BP,
LIPH, LMNA, LMO7, LOC102724023, LPIN1, LPP, LURAP1L, LYPD6B, MACC1, MAGED1, MAML2, MAP1B, MAP2K2, MAP3K1, MAPK10, MAPK1IP1L, MAPKAPK2, MARCKS, MAST4, MAX, MBD5, MCC, MDK, MECOM, MEGF8,
MGLL, MGST3, MIDEAS, MLLT3, MPP2, MRC2, MREG, MRRF, MRTFA, MSI2, MTSS1, MUC1, MUC16, MUSK, MVB12A, MVP, MYADM, MYH14, MYH9, MYL12B, MYL6, MYO1B, MYO6, MYT1, N4BP3,
NALF1, NAV1, NBPF15, NBPF19, NCAM2, NCOA3, NEBL, NECAB1, NECTIN2, NEDD9, NFE2L2, NHS, NINL, NME7, NOVA1, NPC1, NR2C1, NR4A1, NR4A3, NRIP1, NUDT9, NVL, OLFM2, OSBPL10, OSBPL9,
OTUD7B, PABPC1L, PACS1, PALLD, PARD6B, PAWR, PDLIM5, PDZD7, PERP, PFKP, PGCKA1, PHF21A, PHF21B, PIP5K1A, PKD1L2, PKIG, PKN1, PLCH1, PLD3, PLS1, PNKP, POLR3A, PPL, PPM1E, PPM1L,
PPP1R3B, PPP2R2A, PPP4R3B, PRLR, PROSER2, PRSS8, PRXL2A, PTPN13, PTPRK, RAB11FIP1, RAB29, RAB31, RAD23B, RAD9A, RANBP10, RANBP9, RAPGEFL1, RASSF3, RBM47, RBMS1, RBPMS, RERE, RERG, RGL2, RGS22,
RHOD, RHOF, RHOQ, RHPN2, RIMS2, RIPOR3, RMND5B, RNASEK, RNF223, RNF24, RNFT1, ROBO1, RORA, RPL18, RPL9, RPLP2, RPS21, RPS28, RPS6KA2, RPS6KA5, RPTOR, RREB1, RUBCN, RUNX1, S100A14,
SACK1B, SAMD12, SAMD4A, SBF2, SCAP, SCD, SCD5, SEL1L3, SEMA3B, SEMA3C, SEMA6A, SEPHS2, SERINC5, SERPINA3, SERPINE1, SHC4, SHISA9, SIL1, SIPA1L3, SKIL, SLC11A2, SLC25A25, SLC35A3, SLC37A3, SLC38A1,
SLC6A14, SLC7A5, SLC9A1, SLC9A7, SLCO3A1, SLMAP, SMAD3, SMARCD3, SMIM14, SNX24, SPINT1, SPTSSB, SRPK2, SSH2, STAP2, STAT1, STAT6, STC2, STMN3, STOX2, STX12, STX6, STYXL1, SUPT20H, SUSD4,
SYDE2, SYT12, TACC2, TANC2, TANK, TBC1D2B, TEX14, TFF1, TGFB2, THBS1, THRB, TIAM1, TIMP3, TM7SF2, TMED10, TMEM132A, TMEM135, TMEM178B, TMEM40, TMEM64, TMEM67, TMSB10, TNFRSF11B, TNIK, TNKS,
TNPO2, TNRC6B, TOM1L2, TPD52, TPM1, TPM4, TRAFD1, TRERF1, TRIM14, TRIM2, TRNAU1AP, TRPS1, TSC22D2, TSLIG1, TTC28, TUBA1A, TUFM, TUSC3, TXLNG, TXNIP, UBE2H, UBE3D, UBL3, UBL4A, UBR1,
UCP2, UGDH, ULK1, USP9X, UTRN, VAMP8, VAV3, VCL, VMP1, VPS45, WIPI1, XKR6, XYLT1, YWHAZ, ZBTB20, ZFAND3, ZFHX2, ZFP36L2, ZMYND8, ZNF217, ZNF274, ZNF704, ZNRF1

Down-regulated or lower (499):
ACBD6, ACTN1, ADARB1, ADCY1, ADCY9, ADNP, AGAP1, AGO3, AHCYL2, AKAP13, AKAP9, ALCAM, ALMS1, ANAPC5, ANKRD11, ANLN, ANP32B, APPBP2, APRT, ARFGEF1, ARFGEF2, ARHGAP10, ARID1B, ARID2, ARPC2,
ARSG, ARTN, ASAP1, ASH1L, ASXL2, ATAD2, ATG7, ATOSA, ATP2B1, ATP9A, ATRX, AVL9, BAZ1A, BIRC6, BLM, BLTP2, BMPR2, BPTF, BRCA2, BRD2, BRD4, BRF1, BRI3BP, BRIP1, BSG,
BTBD7, BTBD9, CACNG4, CADM1, CALM1, CAMKMT, CANX, CAPNS1, CBX5, CCAR1, CCDC170, CCND1, CCNI, CCSER1, CCT5, CD59, CDK13, CELF1, CELSR1, CENPB, CENPP, CEP128, CEP350, CHCHD3, CHD4,
CKAP5, CLASP2, CLSTN2, CLTC, CNKSR3, CNOT4, COMMD10, CREBBP, CRK, CSDE1, CSE1L, CST3, CTCF, CUX1, CYBA, DARS1, DBF4, DCAF7, DCDC2, DDB2, DDX10, DDX27, DDX56, DDX6, DEPDC1B,
DGKH, DIAPH3, DICER1, DIDO1, DIP2A, DIP2C, DLG1, DLG5, DNA2, DNAJC1, DNAJC5, DNASE2, DNM2, DNMT1, DOCK1, DPY19L4, DSPP, DSTN, DTNBP1, DYNC2I2, EAPP, ECPAS, EEF1D, EEF2, EHMT1,
EIF4B, EIF4G1, EIF5AL1, ELAPOR1, ELF2, ELOF1, ELP2, EMCN, ENOSF1, ENOX2, EPC2, EPRS1, ERBB3, ESR1, EZH2, FANCA, FANCI, FASN, FBP1, FCHSD2, FGF12, FGF13, FLNB, FNBP1, FNBP4,
FREM2, FRMD5, FTH1, FUT8, GAPDH, GATA3, GATAD2B, GCH1, GFRA1, GIGYF2, GLG1, GNA14, GNAS, GNGT1, GNPDA1, GOLGB1, GPBP1, GRB2, GREB1L, GTF2I, HACD2, HCFC1, HDGF, HDGFL3, HEATR6,
HECTD1, HERC1, HERC2, HIPK1, HMGB1, HMGN1, HNRNPC, HNRNPR, HNRNPU, HSP90AA1, HSP90AB1, HSPA9, HSPD1, HUWE1, INPP4B, INTS2, IQANK1, IQGAP1, ITGB5, ITPK1, KANSL1, KAT6B, KDELR2, KIAA1958, KIF14,
KLHL22, KNTC1, KPNB1, LARGE1, LARP4B, LCOR, LDLR, LDLRAD4, LGALS12, LLGL2, LMNB1, LMTK2, LNPEP, LOC112694756, LONRF2, LRCH3, LRIF1, LTAP1, LTBP1, MACROD1, MACROD2, MALRD1, MAP2K1, MAP3K3, MAP3K5,
MAP4K3, MARK3, MAST2, MAU2, MBOAT7, MBTD1, MBTPS1, MCCC2, MCM4, MCM7, MCM9, MDGA2, MDM2, MED13, MEF2A, MGMT, MKI67, MPRIP, MRFAP1, MROH1, MRPL13, MTHFD1L, MYBL1, MYBL2, MYCBP2,
MYO5C, MYO9A, NARS2, NCAPD2, NCAPG2, NCKAP5, NCOA1, NCOA2, NCOR1, NELFCD, NEO1, NFAT5, NFATC2, NFATC2IP, NHSL1, NIPBL, NLN, NOP58, NPAS3, NPEPPS, NPNT, NR2C2, NR2F2, NR3C1, NRG3,
NRP1, NSD1, NSD2, NSMCE2, NT5DC1, NUCKS1, NUMB, NUP160, NXNL2, OGA, OPA3, P4HB, PA2G4, PABPC1, PAN3, PARD3B, PCDH7, PCNT, PCNX1, PCNX4, PCSK6, PDS5B, PGR, PHACTR2, PHIP,
PIK3R1, PITPNC1, PKN2, PKP4, PLCB1, PLCB4, PLXDC2, PMEPA1, POLA1, POLR2A, PPA2, PPDPF, PPM1D, PPP1CA, PPP1R12A, PPP3CA, PPP6R2, PPP6R3, PRDX5, PREX1, PRKAR2A, PRKD2, PRKDC, PRPF3, PRPF40A,
PRRC2B, PRRC2C, PSMC5, PTBP3, PTMA, PTPRA, PUM2, PUS7, R3HDM1, R3HDM2, RAB10, RAB11FIP3, RAB2A, RAB6A, RABEP1, RABGAP1, RABL6, RACK1, RAD23A, RAD51C, RALY, RANBP17, RAPGEF1, RBM39, RBM6,
RCAN2, REPS1, REV3L, RGS6, RNF115, RNF216, RNGTT, RPAP2, RPL10A, RPL12, RPL15, RPL3, RPL30, RPL32, RPL35, RPL38, RPL4, RPL6, RPL8, RPLP0, RPLP1, RPN1, RPN2, RPRD2, RPS11,
RPS2, RPS24, RPS3, RPS6, RPS8, RSF1, RSL1D1, RXRA, SCAF11, SCAMP2, SCUBE2, SDC4, SDK1, SENP6, SEPTIN9, SERPINA2, SET, SETD1B, SIDT1, SIPA1L1, SKA2, SLC12A2, SLC24A3, SLC25A2, SLC38A10,
SLC39A6, SLC7A1, SMARCA2, SMARCC1, SMC4, SMG1, SMIM44, SNTB2, SNX6, SNX8, SOCS4, SOS1, SP3, SPIDR, SPOP, SQLE, SRRM2, SRSF4, SSR1, ST8SIA6, STIL, STK24, STRN, SUCLG2, SULF2,
SUMO2, SUPT6H, SVIL, SYNE2, SYTL2, TAF15, TAOK1, TAOK3, TAPBP, TBC1D5, TBC1D9, TCF25, TET2, TFRC, THSD4, TIAL1, TJP1, TLK2, TMBIM6, TMEM164, TMEM184C, TMEM87A, TMOD3, TMTC2, TNPO1,
TNRC18, TNRC6C, TOP1, TOP2A, TOP2B, TP53, TPD52L1, TPT1, TPX2, TRAF3, TRAPPC9, TRIM24, TRIM33, TRIO, TRPM7, TUBA1B, UBA2, UBB, UBE2D2, UBE2G1, UBE3C, UBR3, URI1, USF3, USO1,
USP22, USP32, USP34, VAPB, VAV2, VKORC1L1, VPS13B, VPS72, WDR33, WDR73, WNK1, WWC1, XPO1, YAP1, YWHAE, ZBTB35, ZFHX3, ZNF106, ZNF148, ZNF33A, ZNF609, ZNF652, ZXDC, ZZZ3
